Organism: Homo sapiens
Source: Enrichr library Diabetes Perturbations GEO 2022
Set type: genes differentially expressed in disease samples or models against controls
Resource: https://appyters.maayanlab.cloud/#/Gene_Expression_T2D_Signatures

Up-regulated or higher (140):
- AADACL2 (arylacetamide deacetylase like 2)
- ABCA4 (ATP binding cassette subfamily A member 4)
- ACTC1 (actin alpha cardiac muscle 1)
- ADH7 (alcohol dehydrogenase 7 (class IV), mu or sigma polypeptide)
- ATP12A (ATPase H+/K+ transporting non-gastric alpha2 subunit)
- BCL2L10 (BCL2 like 10)
- BRINP3 (BMP/retinoic acid inducible neural specific 3)
- CALML3 (calmodulin like 3)
- CCR2 (C-C motif chemokine receptor 2)
- CD1A (CD1a molecule)
- CD1B (CD1b molecule)
- CDC25C (cell division cycle 25C)
- CENPA (centromere protein A)
- CIDEA (cell death inducing DFFA like effector a)
- CLEC2A (C-type lectin domain family 2 member A)
- COCH (cochlin)
- COMP (cartilage oligomeric matrix protein)
- CRCT1 (cysteine rich C-terminal 1)
- CRISP2 (cysteine rich secretory protein 2)
- CRISP3 (cysteine rich secretory protein 3)
- CST6 (cystatin E/M)
- CXCR2 (C-X-C motif chemokine receptor 2)
- CYP1A1 (cytochrome P450 family 1 subfamily A member 1)
- DAZ1 (deleted in azoospermia 1)
- DAZ2 (deleted in azoospermia 2)
- DAZ4 (deleted in azoospermia 4)
- DDX43 (DEAD-box helicase 43)
- DES (desmin)
- EIF3CL (eukaryotic translation initiation factor 3 subunit C like)
- FCRLA (Fc receptor like A)
- FNDC10 (fibronectin type III domain containing 10)
- FOXJ1 (forkhead box J1)
- FRG2B (FSHD region gene 2 family member B)
- GABBR2 (gamma-aminobutyric acid type B receptor subunit 2)
- GABRA2 (gamma-aminobutyric acid type A receptor subunit alpha2)
- GABRQ (gamma-aminobutyric acid type A receptor subunit theta)
- GCSAM (germinal center associated signaling and motility)
- GP1BB (glycoprotein Ib platelet subunit beta)
- GPC5 (glypican 5)
- GPR21 (G protein-coupled receptor 21)
- HAL (histidine ammonia-lyase)
- HSD3B1 (hydroxy-delta-5-steroid dehydrogenase, 3 beta- and steroid delta-isomerase 1)
- IGFL1 (IGF like family member 1)
- IL1A (interleukin 1 alpha)
- IL31RA (interleukin 31 receptor A)
- IL36RN (interleukin 36 receptor antagonist)
- IL37 (interleukin 37)
- INSM2 (INSM transcriptional repressor 2)
- IQCF1 (IQ motif containing F1)
- KCNK7 (potassium two pore domain channel subfamily K member 7)
- KLHL38 (kelch like family member 38)
- KLRF1 (killer cell lectin like receptor F1)
- KLRF2 (killer cell lectin like receptor F2)
- KRT12 (keratin 12)
- KRT20 (keratin 20)
- KRT25 (keratin 25)
- KRT71 (keratin 71)
- KRT75 (keratin 75)
- KRTAP12-2 (keratin associated protein 12-2)
- LCE1A (late cornified envelope 1A)
- LCE1B (late cornified envelope 1B)
- LCE1C (late cornified envelope 1C)
- LCE1D (late cornified envelope 1D)
- LCE1E (late cornified envelope 1E)
- LCE1F (late cornified envelope 1F)
- LCE2A (late cornified envelope 2A)
- LCE2B (late cornified envelope 2B)
- LCE2C (late cornified envelope 2C)
- LCE2D (late cornified envelope 2D)
- LCE3D (late cornified envelope 3D)
- LCE5A (late cornified envelope 5A)
- LCE6A (late cornified envelope 6A)
- LGALS7B (galectin 7B)
- LIPK (lipase family member K)
- LIPN (lipase family member N)
- LY6G6F (lymphocyte antigen 6 family member G6F)
- MSMB (microseminoprotein beta)
- MT4 (metallothionein 4)
- NLRP10 (NLR family pyrin domain containing 10)
- OOEP (oocyte expressed protein)
- OR2H2 (olfactory receptor family 2 subfamily H member 2)
- OR4F3 (olfactory receptor family 4 subfamily F member 3)
- OR5P2 (olfactory receptor family 5 subfamily P member 2)
- OR5P3 (olfactory receptor family 5 subfamily P member 3)
- OR9I1 (olfactory receptor family 9 subfamily I member 1)
- OR9Q1 (olfactory receptor family 9 subfamily Q member 1)
- OTOP2 (otopetrin 2)
- PHLDA2 (pleckstrin homology like domain family A member 2)
- PIWIL3 (piwi like RNA-mediated gene silencing 3)
- PLGLB2 (plasminogen like B2)
- PPAN-P2RY11 (PPAN-P2RY11 readthrough)
- PPM1E (protein phosphatase, Mg2+/Mn2+ dependent 1E)
- PRAP1 (proline rich acidic protein 1)
- PRF1 (perforin 1)
- PRSS3 (serine protease 3)
- PSG1 (pregnancy specific beta-1-glycoprotein 1)
- PSG4 (pregnancy specific beta-1-glycoprotein 4)
- PSG6 (pregnancy specific beta-1-glycoprotein 6)
- PTGS2 (prostaglandin-endoperoxide synthase 2)
- PYURF (PIGY upstream open reading frame)
- RAG2 (recombination activating 2)
- RDM1 (RAD52 motif containing 1)
- REEP1 (receptor accessory protein 1)
- RHOXF2B (Rhox homeobox family member 2B)
- RIMBP3B (RIMS binding protein 3B)
- RNASE2 (ribonuclease A family member 2)
- RNASE7 (ribonuclease A family member 7)
- RNF225 (ring finger protein 225)
- RPS4Y1 (ribosomal protein S4 Y-linked 1)
- RTN4R (reticulon 4 receptor)
- RUMY4 (RUMY family member 4)
- S100A7 (S100 calcium binding protein A7)
- S100A8 (S100 calcium binding protein A8)
- SAA2 (serum amyloid A2)
- SCGB2A1 (secretoglobin family 2A member 1)
- SELE (selectin E)
- SELP (selectin P)
- SERPINB3 (serpin family B member 3)
- SEZ6L (seizure related 6 homolog like)
- SLC22A31 (solute carrier family 22 member 31)
- SLC26A3 (solute carrier family 26 member 3)
- SLC27A2 (solute carrier family 27 member 2)
- SLC45A2 (solute carrier family 45 member 2)
- SLX1B (structure-specific endonuclease subunit SLX1B)
- SPRR1A (small proline rich protein 1A)
- SPRR1B (small proline rich protein 1B)
- SPRR4 (small proline rich protein 4)
- SRY (sex determining region Y)
- SSX5 (SSX family member 5)
- SULT1A4 (sulfotransferase family 1A member 4)
- SYCN (syncollin)
- TBL1Y (transducin beta like 1 Y-linked)
- TEX13B (testis expressed 13B)
- UBE2T (ubiquitin conjugating enzyme E2 T)
- UGT1A4 (UDP glucuronosyltransferase family 1 member A4)
- UGT1A5 (UDP glucuronosyltransferase family 1 member A5)
- UGT1A6 (UDP glucuronosyltransferase family 1 member A6)
- VSTM2L (V-set and transmembrane domain containing 2 like)
- XKRX (XK related X-linked)
- ZNF365 (zinc finger protein 365)

Down-regulated or lower (142):
GYS2 OBP2B CHURC1-FNTB CLASRP SCN4A DKKL1 COL22A1 SSTR3 FRMPD2 CCL8 IGFN1 ACVR1C G0S2 CIDEC CES1 TEX101 AQP7 STMN2 CACNA1H KRT36 FNDC9 F8A3 SLC25A41 DNAJB8 EYA1
KRTAP10-5 TNFSF12-TNFSF13 TVP23C-CDRT4 SLC7A10 ACSM4 EQTN RXRG PLK5 GPAM ADIPOQ FCN2 KRTAP2-1 ROPN1L HBA1 GYG2 GRIN1 HLA-DRB4 GLP2R TBC1D3E SLC6A7 C6 ABCD2 TBC1D3D SIX6 CYP2F1
LEP CHIT1 PFKFB1 C4B OR2T5 MUC3A TRIM6-TRIM34 PDIA2 GOLGA6C ZDHHC11B TBC1D3K OR2A42 CACNA1I CLEC18C TNNT3 BUB1B-PAK6 MYH4 TBC1D3 LRFN5 CDX2 OR13J1 BMP5 CD1D MMP9 GGTLC3
OR1K1 HSFX2 SIGLEC6 USP17L18 DMRT2 DRD2 LPA SERP2 FAM181A FIGLA PLLP TRIM74 HELT UBE2U PPIAL4E KRTAP5-4 HBB SYNDIG1L CLDN22 CLEC4F FCGR2C SPATC1L SERHL2 KCNA10 DSPP
IL1RAPL2 LPL NBPF26 CSTL1 GSTA1 HLA-DRB5 TNNI2 CXCL3 TPSD1 NPIPA5 CCDC159 LMAN1L NPIPB15 KLHDC7A CA4 APOBEC3H RBP4 SPP1 CEMP1 BTNL9 DNAJC12 PABPC1L2B COL11A2 HBA2 ALDH3B2
FSBP STON1-GTF2A1L CCDC154 OTOL1 ENTHD1 GABRD CD300LB GRIK5 SERTM1 SELL TBC1D3C BORCS8-MEF2B COMMD3-BMI1 AIF1 CPLX3 ACTL7A CEACAM16

Set: GSE143735 Skin-FootUlcerHeal Hs DiabetFarm
Study: GSE143735
